# clinafloxacin 60063 human GSE9166 sample 2625

Organism: Homo sapiens
Source: Enrichr library Drug Perturbations from GEO
Set type: genes differentially expressed after treatment with a drug or compound
Resource: http://www.ncbi.nlm.nih.gov/geo/

Up-regulated or higher (130):
ACSL1, APOA2, APOC1, APOC3, APOH, AQP3, ASXL2, ATF3, ATP1A1, B2M, BTG1, C1S, C3, CALM2, CCL20, CD63, CDKN1A, CEBPB, CHKA, CNBP, CRP, CYP1A1, CYP1A2, DSP, DUSP1,
EEF1A1, EEF1A1P9, EFNA1, EIF1, EIF1B, FAS, FEM1C, FGA, FGG, FGL1, FZD5, GADD45A, GADD45B, GAPDH, GDF15, GLUL, GPX1, H1-0, H1-2, H2AC19, H2BC12L, H2BC5, HLA-F, HP, HSPA1A,
HSPA1B, HSPA6, IER5, KLF4, LOC100505584, LPIN2, MID1IP1, MT1E, MT1F, MT1G, MT1H, MT1HL1, MT1M, MT1X, MT2A, MT4, NACA, NFE2L2, NFIL3, NFKBIA, NINJ1, NR0B2, NUCLEOLIN, NUDT9, ORM1,
ORM2, PLK2, PLPP3, PTP4A1, RABGGTB, RHOB, RND3, RNF103, RPL13AP6, RPL17, RPL18, RPL18AP3, RPL21, RPL23A, RPL24, RPL26, RPL30, RPL37, RPL39, RPL9, RPLP1, RPS16, RPS17, RPS19, RPS24,
RPS27, RPS27L, RRAD, RRAGC, SAA2, SAT1, SDC4, SERPINA1, SERPINA3, SERPINE1, SFPQ, SLC30A1, SLC3A2, SNHG32, SOD2, STBD1, STOM, STRAP, TENT5A, TIGAR, TIPARP, TMBIM1, TNFAIP3, TRIAP1, TRIB1,
TSC22D1, TYMS, VAPA, YBX1, ZMAT3

Down-regulated or lower (470):
DSTN, AIMP2, PDLIM1, EFR3A, CNIH1, MAT1A, PSMB1, IARS2, ACP1, CMPK1, DNAJA1, AHSG, ATP5F1A, MYH9, GATM, VTN, OAZ1, UGDH, ITGAV, EIF3CL, SRP9, SEPHS2, GNG12, CD81, CD9,
UGP2, CRELD2, BAG3, EIF3K, CFL1, BEX3, SLC27A2, ACTB, DBI, CARS1, GSTK1, CORO1C, YWHAB, CD99, NDUFAB1, NAE1, AKR1C4, UCHL3, ITGA5, ANXA5, PPP2R1A, MSRB1, CANX, PIEZO1, RHOC,
MANF, MPST, MTIF2, RBP4, SYNGR2, PABPC4, TSPAN3, GBP1, PSMB7, WSB2, ILK, GNB1, RPS9, CNOT7, TGFBI, BNIP3, YWHAH, ARF1, NNMT, SERBP1, C6orf62, TPT1, CYP2C9, PPA1, HSPA8,
PLS3, MOCOS, HSPA5, TPI1, CCL2, PSMA1, AOX1, ARF4, PSMD2, A1CF, MLH1, TXNRD1, EDF1, AKR1B10, COPB1, HTATIP2, APOB, UQCRQ, ETFA, LGALS1, PPIA, PKD1P1, AKR1C3, TSPAN6, GDI2,
BHMT2, FDPS, GOT2, DDOST, ATP5PD, HNRNPR, DAP, DAZAP2, RLIM, FILIP1L, HSPD1, RIC8A, SLC25A3, RRAS2, BMP2, PLOD2, ID2, TPD52L1, MMADHC, PTDSS1, HIGD1A, RPS21, TAF10, APCS, HINT1,
SRSF5, QARS, TCEA1, GLI2, TSPYL1, PDIA6, ASS1, ADSL, TMBIM6, PPP1R11, PSMB4, MSMO1, RTN4, PRDX4, TMEM14A, PRSS23, TUBB, CYP51A1, ATP1B3, RPS12, GHITM, UBE2E3, SUZ12P1, POTEKP, CNN3,
ANGPTL4, TGM2, SNX3, NDUFS2, LRRC59, DARS1, GLRX, CCN1, TUBB4B, DYNC1I2, NME1-NME2, FN1, SQLE, RAB32, EIF3E, PEBP1, GLDC, KRT8, TRIB3, SORD, TPM4, CCNC, TSPAN4, IFRD2, CAP1,
CCT3, RFTN1, ZYX, CCNI, RPL10A, PCBP1, AHSA1, HSPE1, DYNLL1, ARPC3, SSR4, TRAM1, COPB2, VIM, PGAM1, KRT18, AKR1C1, F8A1, RPS14, BZW1, DUSP3, PTMA, HSPB1, VIL1, RARS1,
ACTR3, TALDO1, ATIC, EIF2S2, CIAO2B, ACTBP9, IDI1, WDR1, UGT1A4, ASGR2, PALLD, SOD1, YWHAQ, AADAC, CRYZ, MORF4L2, RPL12, NBPF10, FTL, PDHB, EEF2, NONO, CLU, PRR13, TPM1,
NHP2, GLIPR1, GTF3A, LYRM1, MORF4L1, MGAT4B, LONP1, PSMB6, LYPLA2, EIF4A2, HMGN3, PSMA3, CIB1, S100A6, CYCS, TFRC, CLIC1, GLO1, CAV2, PSMD1, AKR1C2, TMT1A, PHB2, TM4SF4, HIF1A,
STUB1, NBPF20, ADI1, ACAA2, CLTC, ESD, UBA1, ITIH3, HSD17B12, PSMB5, ACADVL, S100A10, ECHS1, TMEM45A, HABP2, SNRPD2, MYL12B, ACOT2, IFITM2, RAN, NDUFV2, HNRNPA1, BLVRB, HPR, CALR,
PPIB, ETFB, MTCH2, TARS1, RDH11, PTPRO, CAV1, HNRNPAB, ARHGAP29, CTSB, SDHA, IDH1, ACLY, PSMD14, SLC1A1, PARP12, TMEM123, CHCHD2, LIPA, LDHA, SEC61A1, VNN1, RBCK1, MDH1, ATP5F1C,
TUBA1C, HADHB, EIF4EBP1, CDV3, HADHA, HDGF, GOT1, HYOU1, RPS18, CCN2, POLR2J, FADS3, TUBA1B, ACTN4, BECN1, SDHAP1, P4HB, HNRNPA2B1, PGM1, EIF4G2, ARPC1B, NBPF15, IER3, AARS1, ANXA2,
FSTL1, HNRNPC, DYNLT1, HSP90AB1, CDH2, PON2, ATP5MC3, GARS1, ABLIM3, SHMT2, TOMM20, ANXA7, NUDC, SLC22A5, JTB, REXO2, RPLP0, SLC25A6, UQCRFS1, AKR1A1, CAT, HSP90B1, ALDH9A1, FKSG49, RAC1,
UBE2D3, FLNA, CYP2C18, ENO1, PTGES3, ALCAM, MRPS35, MBNL2, GNAS, MIF, GCLM, TXN, MRPL34, PRDX3, YWHAZ, CD24, TSLIG3A, LEPROT, NOP53, RPLP2, ANP32B, CSTB, STARD7, SLC25A1, HNRNPA1P10,
MGLL, HYAL1, HMGN1, FLRT3, RPL4, CISD1, GBE1, CD151, AKAP12, HSP90AA1, ACAT1, FLNB, FDFT1, PTMAP5, TUBA4A, PABPC1, CAPRIN1, H3P6, HMGCS1, ECHDC3, PHC2, HMGN2, DDAH1, ALDH1A1, SLC2A2,
SAA4, INHBE, PRDX1, ANXA6, NIT2, CNDP2, DAD1, ABCC3, NEAT1, SIGMAR1, PSAT1, HMGB1, LGALS4, FTH1, SRSF3, MSN, PEX26, MIR21, RPL3, ARPC5, LAPTM4A, ID1, HPD, XPO1, UQCRH,
FUCA1, ODC1, DNAJB1, SEC61B, SELENOP, RPS20, PNRC2, RPL29, CSRP1, TMSB10, HEBP1, TST, TOM1L1, ALDOA, CDIPT, ATP5F1B, ACTN1, HAX1, CCT2, BSG, LASP1, CCT4, ANGPTL3, TMED5, JAK1,
ACY1, ACTG1, ITIH2, GSTO1, TAX1BP3, XBP1, H2AZ1, SARAF, PFN1, PDIA3, CYB5R3, NARS1, PLP2, RPN2, DLD, ATF4, PSMA5, ACAA1, PSMA4, MGST3

Study: GSE9166
